Set: BRD-K97440159
Species: Homo sapiens
Database: Harmonizome dataset LINCS L1000 CMAP Chemical Perturbation Consensus Signatures
Set type: small molecule perturbation
Association: gene-small molecule associations by differential expression of gene following small molecule perturbation
Measurement: gene expression by L1000 assay

Increased expression (5):
- MTAP (methylthioadenosine phosphorylase)
- PHAF1 (phagophore assembly factor 1)
- EXOSC4 (exosome component 4)
- ITGAX (integrin subunit alpha X)
- BBS7 (Bardet-Biedl syndrome 7)

Decreased expression (10):
POLR2I, COX6B1, GALC, TBCB, TMEM147, PEPD, GSTZ1, EIF3K, RBM42, PPFIBP2
